Organism: Homo sapiens
Source: Enrichr library HDSigDB Human 2021
Set type: gene signatures collected for Huntington's disease research
Resource: https://www.hdinhd.org/

Genes (29):
- CDC26 (cell division cycle 26)
- HNRNPA1L2 (heterogeneous nuclear ribonucleoprotein A1 like 2)
- MPHOSPH8 (M-phase phosphoprotein 8)
- SMARCE1 (SWI/SNF related BAF chromatin remodeling complex subunit E1)
- RPL10A (ribosomal protein L10a)
- HNRNPD (heterogeneous nuclear ribonucleoprotein D)
- RIPK2 (receptor interacting serine/threonine kinase 2)
- SAFB2 (scaffold attachment factor B2)
- STAMBPL1 (STAM binding protein like 1)
- MTERF4 (mitochondrial transcription termination factor 4)
- HNRNPA3 (heterogeneous nuclear ribonucleoprotein A3)
- AHSA2P (activator of HSP90 ATPase homolog 2, pseudogene)
- IL1RN (interleukin 1 receptor antagonist)
- BTG1 (BTG anti-proliferation factor 1)
- KCNQ1OT1 (KCNQ1 opposite strand/antisense transcript 1)
- SVBP (small vasohibin binding protein)
- HNRNPA1L3 (heterogeneous nuclear ribonucleoprotein A1 like 3)
- EOLA2 (endothelium and lymphocyte associated ASCH domain 2)
- ZNF326 (zinc finger protein 326)
- TAP1 (transporter 1, ATP binding cassette subfamily B member)
- EOLA1 (endothelium and lymphocyte associated ASCH domain 1)
- PCDHGC4 (protocadherin gamma subfamily C, 4)
- NSRP1 (nuclear speckle splicing regulatory protein 1)
- HOXB8 (homeobox B8)
- HNRNPA1 (heterogeneous nuclear ribonucleoprotein A1)
- ST3GAL6 (ST3 beta-galactoside alpha-2,3-sialyltransferase 6)
- TCF7L2 (transcription factor 7 like 2)
- LUC7L3 (LUC7 like 3 pre-mRNA splicing factor)
- NAA16 (N-alpha-acetyltransferase 16, NatA auxiliary subunit)

Gene set: Genes Up-Regulated In Nortriptyline Treated STHdhQ111 Vs Control GSE129143
Study: GSE129143
